# LJP006 BT20 3H-QL-XII-47-1.11

Organism: Homo sapiens
Source: Enrichr library LINCS L1000 Chem Pert
Set type: genes differentially expressed after treatment with a drug or compound
Resource: https://clue.io/

Up-regulated or higher (71):
FOSL1 MMP7 KLK5 PROM1 PHLDA1 SAT1 DDIT3 NR4A1 NFE2L2 JUND CCN2 H1-10 ATF3 MYC H2BC12 GADD45B GSTM3 EGR1 DUSP1 SERPINA3 LDLR TNIK KRT17 ZFP36 TFAP2B
KDM3A GNAS KLF5 GADD45A PLA2G4A SMAD1 CYTH1 F2RL1 PLPP3 ARID5B EPCAM KLF10 KLF6 RHOB FOXO3 FOSL2 TXNIP STK38L PPP1R15A IER3 CHIC2 EFNB2 H2BC8 GRB10 JUN
OSR2 H1-2 CCN1 ARID4B FOS TRIB1 MAFF TCF7L2 FOSB TNFRSF12A HMGB2 KLF2 TUFT1 HES1 PALLD IER2 JUNB MT1F MCL1 DKK1 DUSP14

Down-regulated or lower (27):
- ALDH2 (aldehyde dehydrogenase 2 family member)
- ALOX5AP (arachidonate 5-lipoxygenase activating protein)
- ARPC1B (actin related protein 2/3 complex subunit 1B)
- CDC25A (cell division cycle 25A)
- CXCL1 (C-X-C motif chemokine ligand 1)
- CXCL5 (C-X-C motif chemokine ligand 5)
- CYP4B1 (cytochrome P450 family 4 subfamily B member 1)
- DIPK1A (divergent protein kinase domain 1A)
- DPYSL2 (dihydropyrimidinase like 2)
- GJA1 (gap junction protein alpha 1)
- GZMB (granzyme B)
- HP (haptoglobin)
- HPGD (15-hydroxyprostaglandin dehydrogenase)
- HSPB8 (heat shock protein family B (small) member 8)
- IGKV1-5 (immunoglobulin kappa variable 1-5)
- LAMP3 (lysosome associated membrane protein 3)
- MMP10 (matrix metallopeptidase 10)
- OLFM1 (olfactomedin 1)
- PEG10 (paternally expressed 10)
- QPCT (glutaminyl-peptide cyclotransferase)
- RGS10 (regulator of G protein signaling 10)
- S100A12 (S100 calcium binding protein A12)
- SATB1 (SATB homeobox 1)
- SLC25A13 (solute carrier family 25 member 13)
- TCF4 (transcription factor 4)
- TMEM243 (transmembrane protein 243)
- TUSC3 (tumor suppressor candidate 3)
